Gene list: EX229_CHP-212
Species: Homo sapiens
Database: Harmonizome dataset Tahoe Therapeutics Tahoe 100M Perturbation Atlas
Description: EX229 perturbation in CHP-212 cell line (Tahoe Therapeutics)
Set type: drug perturbation
Association: gene-drug perturbation associations by differential expression of gene following drug perturbation
Measurement: gene expression by RNA-seq

Increased expression (100):
- DDX1 (DEAD-box helicase 1)
- HSP90AB1 (heat shock protein 90 alpha family class B member 1)
- FMN1 (formin 1)
- GAPDH (glyceraldehyde-3-phosphate dehydrogenase)
- VCL (vinculin)
- HSP90AA1 (heat shock protein 90 alpha family class A member 1)
- TLE4 (TLE family member 4, transcriptional corepressor)
- RPL23 (ribosomal protein L23)
- HSP90B1 (heat shock protein 90 beta family member 1)
- ZSWIM6 (zinc finger SWIM-type containing 6)
- HNRNPA2B1 (heterogeneous nuclear ribonucleoprotein A2/B1)
- EIF1 (eukaryotic translation initiation factor 1)
- SEPTIN9 (septin 9)
- DST (dystonin)
- TPT1 (tumor protein, translationally-controlled 1)
- TRIB2 (tribbles pseudokinase 2)
- RPL19 (ribosomal protein L19)
- CANX (calnexin)
- PTMA (prothymosin alpha)
- HSPA5 (heat shock protein family A (Hsp70) member 5)
- NAP1L1 (nucleosome assembly protein 1 like 1)
- VIM (vimentin)
- EEF2 (eukaryotic translation elongation factor 2)
- RPS6 (ribosomal protein S6)
- NPM1 (nucleophosmin 1)
- TIMP3 (TIMP metallopeptidase inhibitor 3)
- TNFRSF19 (TNF receptor superfamily member 19)
- HOMER1 (homer scaffold protein 1)
- HSPA8 (heat shock protein family A (Hsp70) member 8)
- SPTBN1 (spectrin beta, non-erythrocytic 1)
- HSPD1 (heat shock protein family D (Hsp60) member 1)
- RPL38 (ribosomal protein L38)
- RPL12 (ribosomal protein L12)
- INTS6 (integrator complex subunit 6)
- RPS3 (ribosomal protein S3)
- PTPRD (protein tyrosine phosphatase receptor type D)
- FAM107B (family with sequence similarity 107 member B)
- CCDC47 (coiled-coil domain containing 47)
- DNAJC5 (DnaJ heat shock protein family (Hsp40) member C5)
- B2M (beta-2-microglobulin)
- CSNK1A1 (casein kinase 1 alpha 1)
- PRRC2C (proline rich coiled-coil 2C)
- BICD1 (BICD cargo adaptor 1)
- HNRNPU (heterogeneous nuclear ribonucleoprotein U)
- RPS12 (ribosomal protein S12)
- FNDC3A (fibronectin type III domain containing 3A)
- SLIT2 (slit guidance ligand 2)
- PLAT (plasminogen activator, tissue type)
- GBE1 (1,4-alpha-glucan branching enzyme 1)
- EIF3A (eukaryotic translation initiation factor 3 subunit A)
- DKK2 (dickkopf Wnt signaling pathway inhibitor 2)
- PRKCA (protein kinase C alpha)
- ENO1 (enolase 1)
- CLTC (clathrin heavy chain)
- CTNNA1 (catenin alpha 1)
- TRIO (trio Rho guanine nucleotide exchange factor)
- LPIN1 (lipin 1)
- RACK1 (receptor for activated C kinase 1)
- RPL37A (ribosomal protein L37a)
- MYH9 (myosin heavy chain 9)
- HNRNPH1 (heterogeneous nuclear ribonucleoprotein H1)
- PDE3A (phosphodiesterase 3A)
- EXT1 (exostosin glycosyltransferase 1)
- HNRNPC (heterogeneous nuclear ribonucleoprotein C)
- RPL26 (ribosomal protein L26)
- ARIH1 (ariadne RBR E3 ubiquitin protein ligase 1)
- RSL1D1 (ribosomal L1 domain containing 1)
- RPL31 (ribosomal protein L31)
- MACF1 (microtubule actin crosslinking factor 1)
- PEAK1 (pseudopodium enriched atypical kinase 1)
- RPS8 (ribosomal protein S8)
- ITGA1 (integrin subunit alpha 1)
- SPTAN1 (spectrin alpha, non-erythrocytic 1)
- ANXA2 (annexin A2)
- ATP2B1 (ATPase plasma membrane Ca2+ transporting 1)
- MAP1B (microtubule associated protein 1B)
- EEF1A1 (eukaryotic translation elongation factor 1 alpha 1)
- RPS17 (ribosomal protein S17)
- PABPC1 (poly(A) binding protein cytoplasmic 1)
- NPAS2 (neuronal PAS domain protein 2)
- MYO1E (myosin IE)
- DYNC1H1 (dynein cytoplasmic 1 heavy chain 1)
- ZMIZ1 (zinc finger MIZ-type containing 1)
- PDLIM5 (PDZ and LIM domain 5)
- P4HB (prolyl 4-hydroxylase subunit beta)
- HNRNPA1 (heterogeneous nuclear ribonucleoprotein A1)
- NUCKS1 (nuclear casein kinase and cyclin dependent kinase substrate 1)
- DDX5 (DEAD-box helicase 5)
- CALM2 (calmodulin 2)
- LIMA1 (LIM domain and actin binding 1)
- HPCAL1 (hippocalcin like 1)
- RPL7 (ribosomal protein L7)
- CALR (calreticulin)
- PDIA3 (protein disulfide isomerase family A member 3)
- EIF2AK2 (eukaryotic translation initiation factor 2 alpha kinase 2)
- PKM (pyruvate kinase M1/2)
- CENPF (centromere protein F)
- ASPH (aspartate beta-hydroxylase)
- CRABP2 (cellular retinoic acid binding protein 2)
- CTNND1 (catenin delta 1)

Decreased expression (100):
- IGF2 (insulin like growth factor 2)
- NRG1 (neuregulin 1)
- NALF1 (NALCN channel auxiliary factor 1)
- ZBTB20 (zinc finger and BTB domain containing 20)
- LSAMP (limbic system associated membrane protein)
- BCAS3 (BCAS3 microtubule associated cell migration factor)
- MAPK10 (mitogen-activated protein kinase 10)
- RBMS3 (RNA binding motif single stranded interacting protein 3)
- AKT3 (AKT serine/threonine kinase 3)
- ANTXR1 (ANTXR cell adhesion molecule 1)
- NREP (neuronal regeneration related protein)
- NDRG1 (N-myc downstream regulated 1)
- BMPR2 (bone morphogenetic protein receptor type 2)
- FBXL20 (F-box and leucine rich repeat protein 20)
- CPED1 (cadherin like and PC-esterase domain containing 1)
- PACS1 (phosphofurin acidic cluster sorting protein 1)
- MEIS2 (Meis homeobox 2)
- CADM2 (cell adhesion molecule 2)
- IGF1R (insulin like growth factor 1 receptor)
- PLEKHA5 (pleckstrin homology domain containing A5)
- SYT1 (synaptotagmin 1)
- FNDC3B (fibronectin type III domain containing 3B)
- PRTG (protogenin)
- B3GALT1 (beta-1,3-galactosyltransferase 1)
- TCF7L2 (transcription factor 7 like 2)
- TNRC6B (trinucleotide repeat containing adaptor 6B)
- NFIB (nuclear factor I B)
- CD36 (CD36 molecule (CD36 blood group))
- RB1CC1 (RB1 inducible coiled-coil 1)
- KLHL24 (kelch like family member 24)
- CACNA2D1 (calcium voltage-gated channel auxiliary subunit alpha2delta 1)
- IGFBP3 (insulin like growth factor binding protein 3)
- TFDP2 (transcription factor Dp-2)
- IMMP2L (inner mitochondrial membrane peptidase subunit 2)
- PSD3 (pleckstrin and Sec7 domain containing 3)
- ARID1B (AT-rich interaction domain 1B)
- FHIT (fragile histidine triad diadenosine triphosphatase)
- LRBA (LPS responsive beige-like anchor protein)
- KCNIP4 (potassium voltage-gated channel interacting protein 4)
- RBM20 (RNA binding motif protein 20)
- USP3 (ubiquitin specific peptidase 3)
- LRFN5 (leucine rich repeat and fibronectin type III domain containing 5)
- RBPJ (recombination signal binding protein for immunoglobulin kappa J region)
- SMURF2 (SMAD specific E3 ubiquitin protein ligase 2)
- AUH (AU RNA binding methylglutaconyl-CoA hydratase)
- RPS6KC1 (ribosomal protein S6 kinase C1)
- KCNQ5 (potassium voltage-gated channel subfamily Q member 5)
- FRMD4A (FERM domain containing 4A)
- CCDC91 (coiled-coil domain containing 91)
- TANC2 (tetratricopeptide repeat, ankyrin repeat and coiled-coil containing 2)
- CNTN4 (contactin 4)
- PRKG1 (protein kinase cGMP-dependent 1)
- ZFHX3 (zinc finger homeobox 3)
- CEMIP (cell migration inducing hyaluronidase 1)
- MSI2 (musashi RNA binding protein 2)
- RBMS1 (RNA binding motif single stranded interacting protein 1)
- HIP1 (huntingtin interacting protein 1)
- CUX1 (cut like homeobox 1)
- NPEPPS (aminopeptidase puromycin sensitive)
- PCNX1 (pecanex 1)
- ST6GALNAC3 (ST6 N-acetylgalactosaminide alpha-2,6-sialyltransferase 3)
- LRP1B (LDL receptor related protein 1B)
- USP34 (ubiquitin specific peptidase 34)
- NCOA7 (nuclear receptor coactivator 7)
- IL1RAPL1 (interleukin 1 receptor accessory protein like 1)
- CDH10 (cadherin 10)
- CLASP2 (cytoplasmic linker associated protein 2)
- RAD51B (RAD51 paralog B)
- DLC1 (DLC1 Rho GTPase activating protein)
- ARID5B (AT-rich interaction domain 5B)
- PCMTD1 (protein-L-isoaspartate (D-aspartate) O-methyltransferase domain containing 1)
- GAB2 (GRB2 associated binding protein 2)
- TFPI (tissue factor pathway inhibitor)
- TIMP2 (TIMP metallopeptidase inhibitor 2)
- ZNF804A (zinc finger protein 804A)
- PIK3C2G (phosphatidylinositol-4-phosphate 3-kinase catalytic subunit type 2 gamma)
- NEK7 (NIMA related kinase 7)
- CDH2 (cadherin 2)
- PTEN (phosphatase and tensin homolog)
- C1orf21 (chromosome 1 open reading frame 21)
- UNC5C (unc-5 netrin receptor C)
- MBNL2 (muscleblind like splicing regulator 2)
- SETD5 (SET domain containing 5)
- TMEM165 (transmembrane protein 165)
- CAMK1D (calcium/calmodulin dependent protein kinase ID)
- FKBP1A (FKBP prolyl isomerase 1A)
- GRK5 (G protein-coupled receptor kinase 5)
- SSH2 (slingshot protein phosphatase 2)
- PBX1 (PBX homeobox 1)
- RC3H1 (ring finger and CCCH-type domains 1)
- TBL1XR1 (TBL1X/Y related 1)
- TRPA1 (transient receptor potential cation channel subfamily A member 1)
- TBC1D19 (TBC1 domain family member 19)
- EYA1 (EYA transcriptional coactivator and phosphatase 1)
- ZNF652 (zinc finger protein 652)
- LRRC7 (leucine rich repeat containing 7)
- PLPP1 (phospholipid phosphatase 1)
- RNMT (RNA guanine-7 methyltransferase)
- MARCKS (myristoylated alanine rich protein kinase C substrate)
- KIF26B (kinesin family member 26B)
